Organism: Homo sapiens
Source: Harmonizome dataset Carcinogenome Chemical Perturbation Carcinogenicity Signatures
Set type: small molecule perturbation
Association: gene-small molecule perturbation associations by differential expression of gene following small molecule perturbation
Measurement: gene expression by L1000 assay

Increased expression (252):
CNPY3, TIMP2, SQOR, INPP1, NPDC1, TRIB3, TXNRD1, KIFBP, NOTCH1, RPL39L, DRAP1, BZW2, P4HTM, CBR1, CYCS, HERC6, VAT1, MVP, NANOS3, NR1H2, EGR1, CCP110, SMARCD2, SQSTM1, CEBPZ,
PRKCH, CDPF1, DNAJB2, CHN1, CASP2, ACOT9, FOSL1, SMAD3, ZFP36, PIK3CA, RFNG, LCN2, GPER1, TOMM34, MYC, ARHGEF2, IER3, LSM6, MTHFD2, CLPX, AGL, POLD4, EIF4EBP1, JADE2, ZMYM2,
ADO, SUPV3L1, DYNLT3, TRIB1, SERPINE1, MAFF, H2BC12, IKBKE, PACSIN3, RALB, NARS1, ASCC3, STX4, HGS, MRPS18B, RGL2, DUSP6, GFPT1, ATP6V1E1, C2CD2, TAF1B, ABHD4, CAPZA1, HSPBAP1, OAS2,
CARS1, TIPARP, PIBF1, SHC1, CASP8, SNAPC1, PMS2, GLRX, PLEKHB2, OSBPL3, TNFRSF21, PLXND1, MTMR6, PHLDA2, LOC128125814, RAB11FIP2, SLC75A1, PRKCD, VPS11, TERF2IP, SLC25A14, CEP170, NFU1, SARS1, NME8,
USP8, OXCT2, TRIM8, PLK3, ADSS2, TBC1D8, MMRN2, ADAM17, HSD3B2, BMS1, GADD45A, COQ10B, NBAS, LRRC8D, ABCC10, TAX1BP1, DNMT3A, CASP10, CTC1, ABL1, APBB2, ERCC3, EMCN, ELP3, WDR12,
SPSB1, MRPL57, TGFB1I1, RPF1, TASL, IFI6, EOGT, UBE2Q1, ARHGEF17, CORO7-PAM16, RABGGTA, KLHL21, UGDH, PNKP, UPP1, PRKCQ, KDR, LRRK1, SULT1E1, STX6, ARPIN-AP3S2, RRP12, PLPPR4, IL4R, SLC38A12,
GJA4, TIE1, MSLN, NPC1, ALDH3B1, OXLD1, PIWIL2, ZZZ3, SFTPB, SMURF2, STBD1, MTX1, ARAP3, ENTPD1, CAMTA2, TMEM140, KDM6B, MNT, TMEM204, DCUN1D4, PECAM1, CCDC57, HSD17B14, TES, GPN2,
TRIM13, HPSE, LAP3, MAPK13, DDIT4, FOS, OARD1, EFHC1, CCNJ, S1PR1, ABCB9, AMOTL2, DCTN1, HABP2, NUPR1, TPP2, ATIC, BCL10, HADHB, GNL2, PPL, STX1A, CHRFAM7A, CDC42EP1, SCN1B,
LGSN, VWF, IFI44, RBKS, ARHGAP10, YARS1, TRIM5, VGLL4, EVI2A, GARRE1, FASTKD5, SSR3, CSNK1G1, GSDMB, IFIT3, HTR2B, ADGRF5, SKIC2, ABCC1, FOXC2, SOX4, IFIT1, WDR45B, SVEP1, PDGFA,
EPAS1, TAPT1, POLR3E, EFEMP1, LEPROTL1, CD55, RGS3, DDX19B, CHST4, TUBB6, AARS1, GRAMD4, PHTF1, HEATR6, SH3BP4, SMIM40, FAM124B, PSPC1, ISG15, CRX, F2R, BYSL, BGN, BABAM2, NXPE3,
FBXO7, TNFRSF10D

Decreased expression (236):
MELK, MYBL2, ICAM3, PCNA, PLEKHJ1, HMGCR, DCK, B4GAT1, SUV39H1, CDK1, CD320, HMGCS1, HADH, FDFT1, TOP2A, UBE2C, TCTN1, ISOC1, ADI1, POLE2, CDC25B, MRPS2, CCNB1, PLK1, CASP7,
ALDOC, FGFR4, CDC20, CCNA2, LDHD, AURKB, YKT6, SH3D19, STMN1, GOLT1B, SOAT2, MAP7, PSRC1, DNM1L, BIRC5, HSPB1, TMEM109, TMEM97, AZGP1, GNAS, ZW10, GINS2, DSG2, TOMM70, C5,
POLR1A, AKR7A2, KIF11, CLIC4, ASF1B, HSPA8, PGM1, TSPAN6, CHEK2, SNRNP25, IDI1, DSCC1, PGAM4, CCNF, HMG20B, TCERG1, HNRNPM, DERA, NT5DC2, PDZD2, GGH, ZNF586, PTGES3, GINS1, ACAA1,
DDX3Y, CDCA4, HMGA2, H2AX, PECR, UBE2S, AURKA, RECQL, ITGAE, TFDP1, DHFR, UBL5, PSMG1, NUP85, DCP2, CDK4, BUB1B, PRUNE1, SOSTDC1, MED21, RNASE4, SLC25A4, DHCR7, MSMO1, CDCA8,
NFIL3, PIGN, TROAP, FBXO5, TUBB2A, PAIP2B, FBXL12, FEN1, TUBA3E, LBR, NDST4, MIS18A, TUBB4B, NFKBIA, TBC1D10C, CCNE1, S100A4, SLC5A6, AHCY, PRCP, DAG1, PPP1CC, CCKBR, PPIC, SGTA,
PAFAH1B3, ANKRD46, CASP3, ST6GALNAC2, TSEN2, FBXO3, SIAH2, PLCXD1, KIF15, GPC3, BCKDHB, CMAS, ZMIZ1, POLR2L, FZD7, DONSON, HSD17B12, RACGAP1, KDELR2, DDB2, CCNG1, ABCB6, RAI14, ZNF43, MCM10,
SCAND1, SLC2A8, DPM1, SIPA1L1, HAT1, UNG, PRPF4, DYNLL1, NNT, GPN3, RPIA, RAN, SLC7A5, TMEM106C, MAD2L1, TDG, ZDHHC6, ZNF248, UBE2A, PSME2, TRMT5, GPC4, IMPA2, ATP6V0B, SLC25A3,
POLD1, SRSF3, MTA1, RLIG1, NPPB, RFC4, LYZ, FIRRM, H2AZ1, CHL1, UQCRFS1, ELP5, CEBPA, CHAF1A, EPHA7, PPIF, NDUFB6, SCGB2A2, KIFC1, TYK2, LSM3, SEC13, AMDHD2, DFFB, ARHGAP19,
TPX2, SHMT1, SPDL1, NELFCD, UBAC1, GLRX5, UBE2N, NCAPD2, RPS5, CLCN2, ZNF559-ZNF177, SRSF2, AKR7A3, PCCA, DNAJA1, YIF1A, KIF18B, CACNB2, CDK2, PNRC2, TCL1A, EPB41L2, CBFA2T3, KANK1, LRIG1,
GRAMD1B, RABL6, TESK2, HDAC3, DNAJC24, TUBB2B, GAMT, TRIP13, USF2, NUDT1, LEFTY1

Gene list: CRCGN008_HEPG2_24H:E19
diethylstilbestrol 39.8 um perturbation at 24 h in HEPG2 (Carcinogenome)
